# GSE128145_2_v_0_ctbp2_mouse

Organism: Mus musculus (genes given as human orthologs)
Source: Harmonizome dataset RummaGEO Gene Perturbation Signatures
Set type: gene perturbation
Association: gene-gene perturbation associations by differential expression of genes across RNA-seq samples from NCBI GEO
Measurement: gene expression by RNA-seq

ctbp2 wild type overexpression ten 002 strain c57bl6/j diet induced obesity virus adenovirus mediated liver vs ctbp2 mutant overexpression ten 002 strain c57bl6/j diet induced obesity virus adenovirus mediated liver (RummaGEO, )

Increased expression (36):
B3GALT2, CTSE, KIAA0040, FABP2, IDH2, ATG12, MME, HORMAD2, OSER1, CAPNS1, HSD17B4, CISD3, AACS, ACSS3, PC, PRKD1, CYP27B1, FSTL5, WFDC2, ME1, TPM2, SLC16A5, CHMP1B, CD36, CMBL,
NRBF2, THEMIS, RAD51B, BCHE, FOXP2, MOGAT1, TMEM45B, ERBB4, AP3S1, TMEM120A, TRIM7

Decreased expression (29):
- ALDH18A1 (aldehyde dehydrogenase 18 family member A1)
- BAIAP2L2 (BAR/IMD domain containing adaptor protein 2 like 2)
- DIS3L2 (DIS3 like 3'-5' exoribonuclease 2)
- DLL1 (delta like canonical Notch ligand 1)
- DNAI1 (dynein axonemal intermediate chain 1)
- FAM114A1 (family with sequence similarity 114 member A1)
- FEZ1 (fasciculation and elongation protein zeta 1)
- GTF3A (general transcription factor IIIA)
- HES3 (hes family bHLH transcription factor 3)
- HIGD1C (HIG1 hypoxia inducible domain family member 1C)
- HSD3B1 (hydroxy-delta-5-steroid dehydrogenase, 3 beta- and steroid delta-isomerase 1)
- IFT122 (intraflagellar transport 122)
- LAMA3 (laminin subunit alpha 3)
- LRPAP1 (LDL receptor related protein associated protein 1)
- MERTK (MER proto-oncogene, tyrosine kinase)
- MGAT3 (beta-1,4-mannosyl-glycoprotein 4-beta-N-acetylglucosaminyltransferase)
- NAP1L2 (nucleosome assembly protein 1 like 2)
- PARD6B (par-6 family cell polarity regulator beta)
- PCOLCE (procollagen C-endopeptidase enhancer)
- PLD4 (phospholipase D family member 4)
- RDH5 (retinol dehydrogenase 5)
- RPL35A (ribosomal protein L35a)
- RPS28 (ribosomal protein S28)
- SALL2 (spalt like transcription factor 2)
- SLC6A4 (solute carrier family 6 member 4)
- TMEM268 (transmembrane protein 268)
- TRH (thyrotropin releasing hormone)
- TSPAN3 (tetraspanin 3)
- WDR86 (WD repeat domain 86)

Study: GSE128145
Link: https://rummageo.com/term-search?q=GSE128145
